# testosterone mus musculus gpl1261 gse17553 chdir

Organism: Mus musculus
Source: Enrichr library Drug Perturbations from GEO 2014
Set type: genes differentially expressed after treatment with a drug or compound
Resource: http://www.ncbi.nlm.nih.gov/geo/

Up-regulated or higher (1154):
1110038B12Rik, 1110065P20Rik, 1500011B03Rik, 1700009N14Rik, 1810019D21Rik, 1810044D09Rik, 2410006H16Rik, 2610524H06Rik, 2810001A02Rik, 2810459M11Rik, 4833439L19Rik, 4933412E12Rik, 4933429H19Rik, 9230102K24Rik, 9430022A06Rik, Aamp, Aasdhppt, Abcc4, Abcd3, Abhd12, Abhd14b, Abhd17a, Abracl, Acaa2, Acad8,
Acap1, Acat3, Acbd5, Ace, Acly, Acot13, Acox1, Acox3, Acp1, Acsl1, Actb, Actg2, Adam10, Adam28, Adam7, Adam9, Adamts9, Adgrg2, Adi1, Adipor1, ADSS, Aff4, Aga, Agpat3, Agr2,
Ahcyl1, AI467606, Aimp1, Ak3, Akap4, Akr1a1, Akr7a5, Alcam, Aldh1a1, Aldh1a7, Aldh2, Aldh7a1, Aldoa, Aldoc, Alpl, Amot, Anxa1, Ap1m2, Ap1s2, Ap2s1, Ap3s1, Apex1, Aplp2, Apoc1, Aqp9,
Araf, Arf1, Arf3, Arf4, Arfgef1, Arl1, Arl6ip1, Arln, Armcx1, Armcx2, Armcx3, Armcx6, Arpc2, Arpc3, Arpc5, Atg4a, Atox1, Atp10b, Atp4a, Atp5f1a, Atp5f1b, Atp5f1c, Atp5f1d, Atp5if1, Atp5mc2,
Atp5mc3, Atp5me, Atp5mf, Atp5mj, Atp5mk, Atp5pb, Atp5pd, Atp5pf, Atp5po, Atp6ap1, Atp6ap2, Atp6v0c, Atp6v0d2, Atp6v0e, Atp6v1b2, Atp6v1c1, Atp6v1d, Atp6v1e1, Atp6v1f, Atp6v1g1, Atp7a, Atraid, AU015791, Aurkaip1, AY036118,
Azin1, B230114P17Rik, B2m, Babam2, Banf1, Basp1, Bbln, BC018473, BC031181, BC048679, BC094435, Bcl2a1d, Bcl2l15, Becn1, Bex2, Bex4, Bhlhe40, Bmpr2, Bmyc, Bnip3l, Brk1, Bscl2, Bsg, Btf3, Btf3l4,
Bzw1, C130006E23, C1qtnf12, C1qtnf9, C4bp, C77623, Cad, Calm1, Calml3, Canx, Capg, Capn5, Capns1, Caprin1, Capza2, Capzb, Carnmt1, Cbfb, Cbr4, Ccni, Cct2, Cd151, Cd34, Cd52, Cd81,
Cd9, Cdc123, Cdc42, Cdc50a, Cdc50b, Cdk16, Cdo1, Ceacam10, Cebpb, Cep63, Ces5a, Cfap36, Cfap68, Chchd2l2, Chid1, Chmp1b, Chmp2a, Chmp5, Cisd1, Cited1, Cldn10, Cldn14, Cldn2, Clic1, Clint1,
Clpp, Clta, Cmbl, Cmc1, Cmpk1, Cndp1, Cndp2, Cnih1, Cnot7, Coa3, Coa5, Cog4, Col6a4, Commd3, Commd4, Comt, Cope, Cops2, Cops5, Cops6, Cops9, Coro7, Cox14, Cox15, Cox17,
Cox20, Cox4i1, Cox5a, Cox5b, Cox6a1, Cox6b1, Cox7a2, Cox7a2l, Cox7c, Cox8a, Coxfa4, Cp, Cpeb4, Cpne3, Cpt1a, Cript, Crisp2, Crisp4, Cryba4, Crybb1, Csde1, Csnk1a1, Csnk2b, Cst11, Cst12,
Cst8, Cstb, Cstdc2, Scp2, Ctnnb1, Ctnnbip1, Ctsb, Ctsd, Ctsh, Cttnbp2, Cul3, Cxxc5, Cyb561, Cyb5b, Cyp51, Cystm1, D17H6S56E-5, D8Ertd738e, Dab2, Dad1, Dapl1, Dbi, Dbil5, Ddit4l, Ddx5,
Defb10, Defb13, Defb15, Defb21, Defb35, Defb41, Defb42, Derl3, Dgkg, Dhrs4, Dlg5, Dmac1, Dnaja1, Dnm1l, Dpm1, Dusp6, Dynll1, Dynlrb1, Dynlt1a, Dynlt1b, Dynlt3, E430014L09Rik, Ebp, Ech1, Echdc1,
Echs1, Eci2, Ecm1, Eddm13, Edf1, Eef1b2, Eef2, Egr2, Ehd3, Eid1, Eif2b2, Eif2s2, Eif2s3x, Eif2s3y, Eif3e, Eif3f, Eif3h, Eif3i, Eif3k, Eif3l, Eif3m, Eif4a1, Eif4b, Eif5, Eif5a,
Elob, Elovl4, Elovl6, Emb, Emc4, Emc7, Emid1, Eno1b, Enpp1, Enpp2, Enpp5, Entpd4, Epas1, Eppin, Erh, Erlec1, Esd, Esrp2, Etv5, Exosc6, Ezr, Fabp4, Fads2, Fah, Fam120a,
Fam162a, Fam3c, Fat1, Fcna, Fdft1, Fdps, Fgfr1op2, Fis1, Fkbp1a, Fkbp2, Fkbp5, Fndc3a, Ftl1, Ftl2-ps, Fuca1, Fuca2, Fundc2, Fut4, Fxr1, Fxyd3, Fyttd1, G6pd2, G6pdx, Gabarap, Gabarapl2,
Galnt12, Gamt, Gapdh, Garem1, Gas5, Gc, Gba1, Gcnt1, Gdi2, Gfra1, Gfus, Ggct, Ghitm, Gipc1, Gja1, Glb1l2, Glod4, Glrx3, Gm10221, Gm10244, Gm10269, Gm12481, Gm14295, Gm16136, Gm17669, Gm19494,
GM19747, Gm20014, GM20309, Gm2223, Gm3150, Gm3579, Gm4076, Gm5617, Gm6402, Gm6756, Gm6788, Gm7334, Gm8894, Gnas, Gnb1, Gne, Gng5, Gns, Golph3, Gopc, Gorasp2, Got2, Gpc4, Gpi1, Gpr155,
Gpx4, Gpx5, Gpx6, Gpx8, Grcc10, Gria2, Grn, Grsf1, Gsg1, Gsk3b, Gstk1, Gstm5, Gstm7, Gstt2, Gstt3, Gtf2ird1, Gvin1, H1f2, H2-D1, H2-DMb2, H2-K1, H2ac19, H2aj, H2az1, H2bc24,
H2bc4, H3f3a, Hadh, Hadhb, Hba-a1, Hba-a2, Hbb-bs, Hbp1, Hcfc1r1, Hebp2, Hexb, Hgfac, Hif1a, Higd2a, Hint1, Hip1r, Hmgn1, Hmgn2-ps1, Hmox2, Hnrnpa2b1, Hopx, Hoxb5os, Hoxb6, Hoxd4, Hoxd8,
Hpcal1, Hprt1, Hs3st3b1, Hs3st6, Hsbp1, Hsd17b10, Hsd17b12, Hsp90ab1, Hsp90b1, Hspa5, Hspa8, Hspd1, Iah1, Dap, Idi1, Ido1, Ier3, Ier3ip1, Ifi30, Ifi35, Ifitm2, Ifngr2, Igbp1, Igf1r, Il10rb,
Immp1l, Inhbb, Inpp5d, Ip6k2, Ipo7, Isca1, Iscu, Isg20, Isyna1, Itgb1, Itm2c, Kank1, Kbtbd11, Kcnk1, Kctd1, Khdrbs3, Kif5b, Klrb1a, Klrb1c, Krt18, Krt19, Krt23, Lactb2, Lage3, Lamp1,
Lamp2, Lamtor1, Lamtor2, Lamtor3, Lamtor4, Lamtor5, Lap3, Lcn12, Lcn2, Lcn5, Lcn8, Ldha, Ldhb, Ldhc, Lgalsl, Limd2, Lingo1, Lipi, Litaf, Lman2, LOC100044627, LOC100503055, LOC100504949, LOC100505062, LOC100861668,
LOC630855, LOC641050, Lratd1, Lrcol1, Lrpap1, Ly6a, Lypd8, Lyplal1, Mal, Man1a, Man2b1, Manf, Map1lc3b, Map7, Mbnl3, Mdh1, Med28, Mef2a, Metap1, Metap2, Mettl23, Mff, Mfge8, Mfsd2a, Mgp,
Mgst1, Mia3, Micos10, Micos13, Mien1, Mif, Misfa, Mknk2, Mkrn1, Mlf2, Mmp7, Mocs2, Morf4l1, Morf4l2, Mospd1, Mospd2, Mpc1, Pfn2, Mrnip, Mroh2a, Mrpl11, Mrpl17, Mrpl24, Mrpl27, Mrpl30,
Mrpl37, Mrpl42, Mrpl51, Mrpl52, Mrpl53, Mrpl57, Mrps14, Mrps21, Mrps34, Mrps6, Msmo1, Msrb1, Mt1, Mt2, Psap, Mtfr1l, Mtm1, Muc15, Muc5b, Myl12a, Myl12b, Myo5b, Mzt1, Naca, Nans,
Nars1, Naxd, Ncbp2as2, Ncf2, Nck2, Nckap1, Ndfip1, Ndfip2, Ndufa1, Ndufa10, Ndufa13, Ndufa3, Ndufa6, Ndufa7, Ndufa8, Ndufb11, Ndufb2, Ndufb5, Ndufb8, Ndufb9, Ndufc1, Ndufc2, Ndufs2, Ndufs3, Ndufs8,
Ndufv2, Ndufv3, Neat1, Nedd4, Nedd8, Neu1, Nhsl1, Nit1, Nme2, Noazfp, Nop10, Npc2, Npl, Npm1, Nsa2, Nsdhl, Nsmf, Nucb1, Nucb2, Nucks1, Nucleolin, Nudt19, Nudt4, Nupr2, Nus1,
Nxf3, Oaz1-ps, Oaz3, Obp2a, Ociad1, Ociad2, Odc1, Odf1, Oga, Ogt, Ola1, Ormdl1, Ormdl2, Ost4, Oxr1, Oxtr, P4ha2, Pabpc1, Pabpn1, Pafah2, Paics, Paip2, Pan3, Parl, Pate5,
Pate6, Pcbd1, Pcmt1, Pcmtd1, Pcnp, Pcsk5, Pctp, Pdap1, Pdcd10, Pdcd4, Pdcd5, Pdcd6, Pdgfra, Pdha1, Pdia3, Pdia6, Pdk1, Pdpn, Pdrg1, Pdzk1, Pea15a, Pebp1, Peli1, Pemt, Pepd,
Perp, Pet100, Pex39, Pfdn5, Pgam1, Ggt1, Pgk1, Pgm2l1, Pgpep1, Pgrmc1, Phf6, Phgdh, Phlda1, Pip4k2c, Pisd, Pisd-ps1, Pja1, Pla2g12a, Pla2g5, Pla2g7, Plcg1, Pld3, Plek2, Plekha3, Plp2,
Plpp6, Pls3, Pmel, Pnp, Pnp2, Polr1d, Polr2g, Polr2l, Pomp, Postn, Ppa2, Ppia, Ppib, Ppp1ca, Ppp1r11, Ppp1r3b, Ppp2r1a, Ppp2r1b, Ppp2r5c, Ppt1, Prdx1, Prdx2, Prdx3, Prdx6, Prelid1,
Prex2, Prkar1a, Prm1, Prm2, Prnp, Prrx1, Prss12, Cap1, Psenen, Psma1, Psma6, Psma7, Psmb1, Psmb4, Psmb5, Psmb7, Psmd10, Psmd6, Psmd8, Pstpip1, Ptgds, Ptpn12, Ptpn3, Ptprg, Qars1,
Qdpr, Qng1, Qsox1, Rab18, Rab26, Rab2a, Rab7, Rabac1, Rabggtb, Rac1, Rack1, Ramac, Ramp3, Ran, Ranbp1, Rap1b, Rasa1, Rbbp4, Rbbp7, Rbis, Rbm11, Rbm3, Rbp1, Rbx1, Rcn1,
Rcn2, Reep6, Rfk, Rflna, Rgs3, Rgs5, Rhbdd3, Rhcg, Rheb, Rhoa, Rhobtb3, Rhoq, Rilpl1, Rnasek, Rnaset2a, Rnaset2b, Rnf114, Rnf128, Rnf149, Rnf181, Rnh1, Romo1, Ros1, Rpgrip1, Rpl10,
Rpl10a, Rpl12, Rpl13a, Rpl14, Rpl14-ps1, Rpl15, Rpl17-ps9, Rpl18, Rpl18a, Rpl19, Rpl22, Rpl22l1, Rpl26, Rpl27, Rpl29, Rpl32, Rpl34-ps1, Rpl35, Rpl36, Rpl36al, Rpl37, Rpl37a, Rpl4, Rpl41, Rpl5,
Rpl6, Rplp0, Rplp1, Rpn2, Rprm, Rps12, Rps13, Rps15, Rps15a, Rps2, Rps20, Rps23, Rps25, Rps26, Rps29, Rps3, Rps5, Rps6, Rps7, Rps8, Rps9, Rsrp1, Rtcb, Rtn3, Rtraf,
Runx2, S100a1, S100a11, S100a16, Sap18, Saraf, Sars1, Sat1, Sc5d, Scarb1, Scd1, Scd2, Scel, Sdc1, Sdcbp, Sdcbp2, Sdf2, Sdf4, Sdha, Sdhd, Sec11c, Sec61a1, Sec61b, Sec61g, Selenof,
Selenok, Selenot, Sema4a, Septin7, Serinc1, Serinc3, Serp1, Serpina1f, Serpinf2, Sf3b5, Sft2d1, Sgms1, Sgpp1, Sh3bgrl, Sh3bgrl3, Shc4, Sil1, Sin3b, Skil, Slc16a10, Slc17a9, Slc1a1, Slc25a11, Slc25a39, Slc25a4,
Slc25a5, Slc30a9, Slc33a1, Slc38a5, Slc39a8, Slc3a2, Slc45a3, Slc4a4, Slc50a1, Slc7a1, Slc7a4, Slc7a5, Slco4c1, Smagp, Smcp, Smpdl3a, Snhg4, Snrpd2, Snrpe, Snu13, Snx1, Snx3, Snx5, Snx6, Sod2,
Sorbs2, Sparc, Spata3, Spcs1, Spcs2, Spin2c, Spink10, Spink12, Spink2, Spink5, Spint4, Spop, Sptlc1, Srd5a2, Srgn, Srp14, Srrm1, Srsf1, Srsf5, Ssr1, Ssr4, Ssu72, St3gal2, St6gal1, St6galnac2,
St8sia6, Stard10, Stard6, Stau1, Stox2, STRA13, Stradb, Stt3b, Stub1, Stx12, Sub1, Suco, Supt3, Surf4, Swi5, Syk, Syne1, Sypl1, Syt12, Sytl4, Taf9, Taf9-ps, Tbc1d8, Tbc1d8b, Tbca,
Tbcd, Tcea1, Tcf12, Tcf25, Tcf7, Tcp1, TCTE3, Tecr, Tecta, Teddm2, Timm10b, Timm8b, Tlcd1, Tm2d2, Tm7sf2, Tm9sf2, Tm9sf3, Tma7, Tmbim4, Tmed10, Tmed2, Tmed3, Tmed4, Tmed6, Tmed7,
Tmed9, Tmem123, Tmem126a, Tmem150c, Tmem167, Tmem230, Tmem234, Tmem254, Tmem256, Tmem50a, Tmem51, Tmem64, Tmem9b, Tmsb4x, Tmt1a, Tmt1a2, Tmt1a3, Tnp1, Tnp2, Tomm20, Tor1aip2, Lcp1, Tpd52, Tpd52l1, Tpi1,
Tpm1, Tpm3, Tpst2, Tpt1-ps3, Trak2, Trappc1, Trappc2b, Trappc3, Trappc6a, Trappc9, Trf, Trim29, Tsc22d1, Tsc22d4, Tspan13, Tspan3, Tspan6, Tssk6, Ttc7b, Tusc3, Txn1, Txndc17, Ubald2, Ubb, Ubb-ps,
Ubc, Ube2b, Ube2d3, Ube2k, Ube2l3, Ube2v1, Uba52, Ubxn2a, Ucp2, Ufc1, Ugt1a1, Ugt1a6a, Upk1b, Uqcr11, Uqcrb, Uqcrc2, Uqcrfs1, Uqcrh, Uqcrq, Urod, Use1, Vamp8, Vcp, Vdac1, Vdac2,
Vegfa, Vkorc1, Vldlr, Vps25, Vps29, Vps35, Vps41, Vti1b, Wars1, Wbp1l, Wdr1, Wfdc15b, Wfdc6a, Xbp1, Xlr4a, Xpo1, Ybx1, Ythdf3, Ywhaq, Ywhaz, Zbtb8os, Zfand3, Zfand6, Zfas1, Zfp185,
Zfp207, Zfp622, Zwint

Down-regulated or lower (969):
Chtop, Eps15, Pde12, Srp72, Rflnb, Skp1, Glul, Ptov1, Bptf, Rpl13, Shh, Pitpnb, Hnrnpul1, Clic6, Canx, Marcksl1, Tgm2, Pik3r1, Ctsz, Snai2, Rpl38, Preb, Esr1, H2-Aa, Cst3,
Lama2, Ly6e, Sun2, Acot9, Cpe, Atp2b1, Lgr4, Txnl1, Ivns1abp, Reck, Vps37c, Ubn2, Ankrd10, Sgk1, Mgll, Ubp1, Mbnl2, Tcf21, Oaz1, Arf1, Crispld2, Top1, Cnn2, Pum1, Gclm,
Uggt1, Ddx17, Alad, Ildr2, Sema3c, Creb1, Rgs2, 2610042L04Rik, Slc9a6, Gm5526, Nup58, Defb29, Dnajc3, Krt8, Kdm2a, Set, Scamp2, Tsr1, Clns1a, Psmc4, Cav2, Syncrip, Bbx, Cyb5r3, Pcbp2,
Fth1, Timp3, Nr3c1, Scarb2, Plce1, Ifitm1, Cav1, Ehf, Zcchc7, AW046287, Tox3, 5330431K02Rik, Rps19, Mylip, Rpl3, Anapc5, Thrap3, D9Mgi32, Enah, Trp53inp1, Foxo3, Nipbl, Degs1, Nfic, Txnip,
Tmem107, Bicc1, Mcm7, Rnase4, GM19420, Pgk1, Crip2, Rgmb, Tmx4, Sumo3, Map3k5, Luc7l2, Fzd1, Kdelr2, Scg5, Ppp1cc, Vezf1, Kcnk1, Eif1, Clcnkb, Abca1, Pid1, Bex1, Gatad2a, Phc2,
D130051D11Rik, Gja1, Zfand5, Tmem255a, Rps18, Aebp1, Birc3, Glg1, Eif4g2, Rab11b, Sesn1, Calm2, Ube2e3, Ddx3x, Zfp148, Cd24a, Bms1, E430024C06RIK, Prelp, Strn3, Ctdspl, Amd1, Gab1, Fbxo32, Ctnnb1,
Ppm1g, 9630010G10Rik, Fhl1, Anxa6, Brd4, Chchd2, Selenow, Rpl31-ps17, Mal, Ttc3, Mbnl1, Itgav, Surf4, Glo1, Kat14, Rpl7, Zbtb4, Tob2, Rpl37rt, Magoh, Epcam, Myh11, Nucks1, Pawr, Slco1a5,
Camk2n1, Ddx39a, Akr1b1, Gns, Rpl23a, Stk26, Sf3a2, Gtf2i, Slf2, Ccdc198, Sort1, Itm2a, Nrtn, Trank1, Ddx39b, Ip6k2, Ewsr1, Gm6644, Prdm2, Alas1, Clstn1, Smarca5, Wtap, Smad1, Ttc28,
Timp2, Rps16-ps2, Chdh, Ndufb9, Anapc4, Cnn3, Psmb3, Txndc5, Hoxd3os1, Clic4, Acta2, Jund, Ywhaq, Srsf7, Atp1a2, Hdlbp, Ash1l, Zmpste24, Smoc2, Rpl5, Stx5a, Rpl36, Anxa5, Atp6v1a, Rrbp1,
Tbl1x, Rspo3, Mybbp1a, Tmem47, Cbx4, Gng4, Bcl2, Rps13, Hspa5, Kmt2e, B830007D08Rik, Numa1, Psmd11, Piga, Lcor, Rbm10, H2ac23, Terf2, Cracdl, Tspan1, Cadm1, Arfgap2, Cdh16, Cd74, Impdh2,
Axin2, Slc16a1, Clu, Rpl14, Slc5a3, Hnrnph3, Sf1, Tshz1, Ids, Lum, Erbb3, Rybp, Gsk3b, Cggbp1, Ces1d, Ephx1, Cd99, Maf1, Wdr6, Fosl2, Snrpb, Cyp1b1, Mrpl39, Slc39a7, Gmppa,
Ran, Hspa1b, Hpgd, Igfbp4, Mga, LOC100505027, Pacsin2, Hacd2, Drc12, Polr2b, Ppm1a, Rps29, Cog3, Pnet-ps, Jade2, AW555464, Pmp22, Ammecr1l, Unc50, Atp5f1d, Nedd4l, Mtmr11, Efemp1, Gnai2, LOC100861853,
Mpc2, Atp5pb, Slc25a47, App, Nr2f2, Calm1, Atxn10, Nxf1, C130015C19, Rnf145, Usp7, Cyb5b, Rnf6, Pltp, Lyz2, Ube2r2, Bri3, Glt8d1, Fus, Ybx3, Ltbp3, Sf3b1, Tpm2, Gfpt1, Api5,
Prxl2a, Hnrnpab, Aldoa, Ramp2, Ckb, Epc1, Ptger4, Pkp4, Cnbp, Srrm2, Adrm1, B230354K17Rik, Tbx2, Id4, Prrc2a, Tapbp, Ppm1m, Gprasp1, Gm4354, H3f5, Sptssa, Ints5, Slc38a2, Bub3, Ube3a,
Ppp1r12a, Pnkd, Ift27, Srsf1, Eps8, Hnrnpa1, Smo, Ndst1, Clmn, Msi2, Auts2, Phf8, Nrp1, Slc35e2, Rnf7, Pura, Rpl34, Adh1, Pum2, Trp53bp1, Rpl30, Prpf8, Tgfbi, GM19820, Gpm6b,
Wsb1, Penk, Defb11, Dag1, Flot2, Phpt1, Gm10128, Gm5805, Atp1b1, Ddx50, Cxcl14, Rasd1, Synj2bp, Prrg3, Cux1, Adk, Rn18s, Ep400, Luc7l3, Rab11fip4, Cachd1, Copa, Capzb, Tuba1b, Ywhae,
Emx2, Prom1, Nek9, Elp1, Napsa, Epc2, Cdc37l1, Maged1, Hsp90aa1, Cth, Gstm2, Atxn7l3b, Card10, Arl4c, Rps17, Mettl1, Cnpy2, Rab8b, Snhg8, Rere, Pabpn1, 1200016E24RIK, Hsd17b11, Eif5, Khdrbs1,
Calu, Ccnd2, Cfdp1, Flna, Rps27rt, Pfdn6, Tmem248, Arhgap5, Wars1, Purb, 4921516A02Rik, Zfp36l1, Lman1, Anxa4, Efnb2, Gsn, Ptgr3, Hnrnpa3, 4632427E13Rik, Eef1d, Rpsa, Pttg1ip, Ankrd17, Ywhab, Serbp1,
Rbbp4, Stx6, Cdkn1a, Mylk, Htra3, Ptp4a2, Ythdc1, Nisch, Qki, Ogn, Cnot6l, Calr, Cldn7, Eif1b, Ank3, Cpq, Sox4, Rpl28, Tuba1a, Eif3a, Rpl31, Gstm1, Pgp, Pdgfrb, Srm,
Tiparp, Fnta, Sema5a, Rpl9, Ajuba, Reep3, Jag1, Crim1, Gnb2, Morf4l2, Tcf4, Ankhd1, Bloc1s4, Fbl, Hspa13, Limd1, G3bp1, 2900097C17RIK, Pde5a, Spint2, Slc26a3, Ptgis, Mthfd1, Sh3bgrl, Mrps6,
Hsp90b1, Klf9, Agrn, Snrnp40, Sptbn1, Igfbp7, Pias1, Ctsb, Plet1, Ccdc80, Ranbp2, Ik, Nfe2l2, Cbx6, Lrrc59, Zc3h11a, Rc3h2, Rpl8, Egfl6, Irak1, Stx3, Foxi1, Nfia, Ermardl1, Ptpn11,
C3, Gnai3, Sumo2, Fgl2, Wdr82, Dek, Malat1, Iapp, Efr3a, Errfi1, Oat, Rpl31-ps12, Gpx3, Rpn1, Cox6c, Pcbp1, Pbrm1, Gas2l1, Snrpa1, Ms4a4d, Htatsf1, Apod, Bmpr1a, Son, Sbno1,
Snora81, Hax1, Igkj1, Actn1, Zmiz1, Mrtfb, Morf4l1-ps1, Rock1, Sumo1, Sp1, Nav1, Rpl22, H13, Tmed2, Derl1, Atad3a, Tmem158, Srsf3, Atrx, Il6st, Psmc2, Smarca1, Tgoln2, Tkt, Uhrf2,
Rnf187, Idh2, Rps4x, Nfib, Klhl9, Mfap3l, Gnaq, Pcyox1, Aco2, Smim14, Nfix, Rpa1, Map1lc3a, LOC553096, Adcy7, Eif1ax, Rbm25, Srsf4, Ssbp2, 2610319H10Rik, Pwwp3b, Atg3, Rbm39, Mapre1, Gm19313,
Ss18l1, Ptpa, Hnrnpk, Suox, Uba5, Rplp2, Tns3, Rab14, Hsph1, Prpf19, Adgrg1, Hnrnph1, Park7, Cyb5a, Ern1, Stt3a, Glrx, Cxcl12, Samm50, Ackr3, Pgap2, Snrnp200, Fasn, Igh-VJ558, Dhx15,
Mecp2, Ssrp1, Actn4, Dnajb9, Shisa5, Itm2b, BC016423, Gm10129, Plpp3, Ndfip1, Mtpn, Yy1, Nedd4, Snrpg, Btbd1, Herpud1, Dcn, Myh9, Ampd2, Pou3f3, Naa50, Plac8, B230214O09Rik, Hp1bp3, Wwc2,
Zfr, Erlec1, Niban2, Scyl1, Gas6, Lpp, Htra1, Zbed6, Ctdsp2, Marcks, Usp1, Mbtd1, Ano1, Prom2, Trim2, Tjp1, Dst, Adgrf5, Itpr1, Wwc1, Ccdc186, Il17re, Defb1, Ndufs7, LOC548102,
Tm9sf2, Foxo1, Nsmce4a, Sec61a1, Hcfc1, Cks1b, Khsrp, Rcor1, Asb7, Osbpl9, Pkd2, Rpl23, Pdgfc, Gigyf1, Smad4, Gm10335, Ddx5, Myo1b, Ncor1, Tfcp2l1, Hyou1, Tor1aip1, Vasn, Rpl13a, Selenos,
Serping1, Cct3, Nherf1, Ndufv1, Aldh6a1, Resf1, Fermt2, Creb3l2, Spink8, Hapstr1, Hspa9, 6030422H21Rik, Rpl17-ps10, Mdh2, Gm19579, Rps24, Rpl21, Yipf5, Hmgcs1, A130088B03Rik, Tceal9, Gm2a, Mat2a, Creld2, Snx17,
Sparcl1, Kdelr3, Frmd4b, Slc39a14, Gkap1, Cacybp, Zfp871, Tspan33, Tbc1d9, Cldn3, Pnrc1, 9530006C21Rik, Arhgef28, Crisp1, Lyz1, Tmcc3, Pbx1, Atp2a2, Ahnak, Itih5, Igfbp3, Mfhas1, Ptch1, Mpeg1, Ppp1r12b,
Apoe, Zfp275, Slc25a3, Carm1, Clcn5, Wnt4, 5330406M23Rik, Rps21, Lgals3, Mprip, Vapa, Nfat5, Gm266, Ar, F2r, Sfxn1, Defb2, Prkd3, Nktr, Tmem176a, Sestd1, Cdk2ap1, Mbd1, Srsf2, Arl1,
Mthfd2, Trip6, Prxl2c, Nme1, Got2, Rdx, Iars1, Actb, Acot10, Aff1, Ckap4, Rnps1, Trim28, Brd2, Akirin2, Stard7, Mapre2, Selenop, Hnrnpul2, Igf1, Copb2, Tmem212, Dynlrb2, Abca3, Foxj3,
Tardbp, Rpl27a, Eif3c, Ctsl, Stt3b, Zfp950, Rbms3, Cyc1, Alg2, Phb2, Atp11a, Gm16409, Ythdf1, Irf6, Nfe2l1, Arhgdia, Plec, Nhp2, Ddr1, Tacc1, Atp6ap2, Uap1, Csad, AI597468, Rpl39-ps1,
Serinc3, Mmp14, Smarcd2, Eif3i, Ptma, Blnk, Cct6a, Iqgap1, Kmt2c, Rps27a, GM19858, Tsc22d1, Notch3, Fcho2, Ubqln2, Col3a1, LOC544737, Eeig1, Aldh9a1, Cnot2, Nsfl1c, Isoc1, Ptgs1, Atp1a1, Ly6c1,
Zfp526, Igfbp6, Sf3b2, Zfp185, Cbx5, Ptpn2, Slco2a1, Eprs1, Nfkbia, Plekhf1, Inmt, Atp5f1a, AU021025, Dcdc2a, Tmem176b, Jmjd1c, Cdh11, Arl5a, Spsb1, Dnpep, Chmp4b, Dnajc10, Lpl, Stap1, Csnk1d,
G3bp2, Pqbp1, Nr1d2, Dvl1, Hipk3, Itgb5, Macroh2a1, Zfp207, Ets2, Ptges3, Eif4h, Hnrnpu, CYHR1, Rps13-ps5, Ptms, Tsn, Rps6-ps4, Mob1a, Zfhx3, Tagln2, Ubxn4, Rpl35a, Bc1, Srp54c, Ldhd,
Btg1, Ptprf, Dstn, Arid2, Rrs1, LOC544903, Prrg1, Rpl17-ps9, Rps10, Nbl1, Rpl37, Mycbp2, Mid1ip1, 4933429H19Rik, Smarcd3, Syne2, Morf4l1, Rhou, Cdk6, Rps20, Arid1a, Zfp36l2, Prrc1, Zbtb20, Tns1,
Id2, Galnt18, Ctdsp1, Rps8, Usp2, Sel1l, Rps28, Ergic1, Prkci, Cramp1, 2610005L07Rik, Myh10, Hnrnpr, Aldh18a1, Tgfbr3, Sf3b4, Setd1b, Mesd, Igkv6-23, Nrip1, Crebbp, BC030336, Zmym5, Ano6, Tle3,
Notch1, Ctnna1, Hectd1, Cd82, Tnrc18, Fgfr2, Scpep1, Cald1, Celf1, Pdxdc1, Gas1, Trp63, Hmgb1, Abcc1, Srrm1, Ints6, Tm2d2, Plagl1, Msl1

Study: GSE17553
